# Spironolactone-300 mg/kg in CMC-Rat-Heart-3d

Organism: Rattus norvegicus
Source: Enrichr library DrugMatrix
Set type: genes differentially expressed in rat or human cells and tissues after a compound
Resource: https://ntp.niehs.nih.gov/drugmatrix/

Up-regulated or higher (289):
Spcs3, Pfdn5, Trim63, Glul, Ddx54, Tnfrsf12a, Arhgap18, Pdlim1, Rpl10, Lsm14a, Cryab, LOC690109, Cdv3l1, Clu, Hspa5, Asic3, Anapc11, Srsf11, Slc16a1, Prkar1a, Col6a3, Ehd2, Col6a1, Capg, Cav1,
Nrbp2, Snn, Fgf9, Sptbn1, Tsc22d1, Tgm2, Trim72, Il2rg, Rraga, Nupr1, Myadm, Vegfa, Vps4a, Ppp2ca, Gfpt2, Enc1, Coq10a, Vps25, Pde4b, Sdcbp, Cox6a2, Ptgr1, Xirp1, Atf3, Ugp2,
Laptm4b, Dock9, Lama4, Tsc22d3, Htra3, Trak2, Rock2, Gadd45a, Lamp1, Retsat, Rpl29, Myh9, Hdac7, Map2k5, Pole4, Ccl2, Obscn, Fos, Mybpc3, Cyp51, Kmt2b, Pxmp2, Psme4, Rps15, Fh,
Dlc1, Sdhb, Zfp36, Ddx6, Cpt1b, Depp1, Nlgn2, Ybx1, Ywhah, Son, Ube2b, Eif3a, Rbm39, Rpl12, Cops4, Fmc1, Penk, Esam, Hmox1, Anxa2, Slc6a8, Perp, Btg2, Wbp1l, Il6st,
Pdk4, Ndufa10l1, Pmpca, Vdac3, Hspb6, Etfb, Pdlim3, Ifrd1, Atp5f1c, Jam2, Pitpnb, Fgl2, Glod5, Cdk19, Zfp36l2, Shank3, Ckm, Lyz2, Cebpd, Rrad, Dab2ip, Gdi2, Cox7b, Psmd2, Echs1,
Cox17, Rpl39, Ndfip1, Abra, Nrep, Rps19, Sorbs1, Tcp11l2, Per1, Clic2, Qki, Ccdc47, Actn2, Fermt2, Hypk, Tnni3, Atp5mc1, Lmod2, Spry1, Arhgap21, Atp5f1a, Pcca, Gja1, Hadhb, Plxnd1,
Cd63, Dot1l, Ctbs, Rps17, Plekhg5, Npm1, Adamts1, Zeb1, Psmb7, Tle5, Atp1b3, Acta2, Rps20, Sik1, Grpel1, Eif3g, Sertad1, Clic5, Mfn1, Ets1, Mrpl18, Snrnp200, Ppm1a, Atp5pb, Adprhl1,
Notch1, Plcg1, Dennd5a, Hddc3, Rps3a, Ppp1ca, Hspa8, Bag1, Rps11, P2rx5, Gfm1, Fabp4, Pts, Stx4, Cox14, Egr1, Lamb1, F3, Smtn, Pln, Retreg1, Slain2, Cpeb4, Acat1, Med1,
Itga7, Bag3, Sparcl1, Cmbl, Ldhb, Ets2, Aifm1, Dram2, Arcn1, Cblb, Bcas2, LOC120101643, Aldh6a1, Rps5, Bst1, Ndufa5, Serping1, Eif5, Pigr, Snw1, Stk10, Nedd4, Secisbp2l, Sesn1, Psmb3,
Resf1, Inpp5a, Dapk1, Kcna2, Pdk1, Csrp3, Dnlz, Lmcd1, Cct2, Nf1, Adamts9, Adora3, Galnt2, Fyttd1, Pkp2, Ndufs2, Timm17a, Sert1, Ak3, Cox8b, Brd2, Nfib, Tpm1, Alas1, Hipk1,
Tcp1, Psmd4, RGD1561181, Cavin1, C17h6orf62-ps1, Palm2akap2, Sparc, Ptp4a3, Higd2a, Gda, Habp4, Lcp1, Klc1, Prdx1, Mtus1, Aoc3, Pde4dip, Atp5po, Hspb7, Pecr, Eef1b2, Ccn2, Podxl, Rnpep, Psma2,
Tcf4, RT1-Da, Rpl32, Phlda1, Tnni3k, Napg, Klf6, Fhl1, Cyp4b1, Fxyd2, Trib1, Cycs, Fam120a, Rapgef5

Down-regulated or lower (311):
Abhd18, Acaa2, Acadl, Acads, Acadvl, Acta1, Actr10, Acy1, Adamtsl4, Agl, Alas2, Alox15, Alpk3, Ankrd13c, Ap1s2, Apln, Apoo, Araf, Arf4, Arhgef7, Arid2, Arl6ip5, Arl8b, Atp1b1, Atp5f1d,
Atp5mc2, Atp5mc3, Babam2, Bckdk, Bles03, Bpgm, Bpnt1, Btbd1, Bud31, C1qbp, Ca14, Ca3, Calm2, Calm3, Casq1, Cbx6, Ccdc51, Ccdc80, Ccl6, Ccn3, Ccnd2, Ccng1, Ccni, Cd74, Cdc42,
Cdc5l, Cdh13, Cdipt, Cdkn2c, Churc1, Ciao2b, Ciapin1, Cidea, Cipc, Cisd1, Cisd3, Clcn1, Clns1a, Clpx, Cnn1, Col4a1, Commd9, Cope, Cox10, Cox18, Cox5a, Cox7a2l, Crat, Crybb1, Cs,
Cstb, Ctbp1, Cxxc5, Cyb5b, Dcn, Ddc, Ddi2, Ddit4l, Ddx1, Decr1, Dennd2b, Dhrs11, Dlat, Dlg1, Dnaaf9, Dnajc15, Dnpep, Dnttip2, Dusp7, Dync1i2, Dynll1, Dyrk2, Efr3a, Egln3, Eln,
Emc10, Ephx2, Fbln5, Fech, Fhl2, Fitm1, Flna, Fn3k, Fuom, Fxr2, G0s2, Gpc1, Gpcpd1, Gpx3, Guk1, H1f0, H2ax, Hcfc1r1, Hhatl, Hltf, Hmg20b, Hmga2, Hmgn3, Hopx, Hprt1,
Hspb3, Hspe1, Ibsp, Idh3g, Igfbp5, Inha, Ints14, Iqsec2, Irf7, Irf9, Irx4, Itgb1bp2, Kcnk3, Kgd4, Kiaa1191, Klc4, Lage3, Lamtor3, Ldha, Ldhal1, LOC100125365, LOC100910973, LOC364802, Lsm5, Lum,
Lypla2, Macrod1, Maf1, Mag, Map1a, Map2k1, Mavs, Mdh2, Med10, Mfap5, Mfn2, Mgp, Micos10, Miga2, Mims1, Mlip, Mpc1, Mrfap1, Mrpl16, Mrpl17, Mrpl27, Mrpl28, Mrpl41, Mrps12, Mrps16,
Mrps33, Myl3, Nap1l4, Ndrg4, Ndufb10, Ndufb11, Ndufb8, Ndufs7, Ndufv2, Nexn, Nme2, Nnat, Nnt, Nptxr, Nr0b2, Nudt7, Otud4, Pabir1, Pcolce, Pcsk7, Pdia3, Pdk2, Pdp1, Pgam1, Pgk1,
Pgm2, Phb2, Phlda3, Phospho1, Pkdcc, Pklr, Plec, Plekhf1, Plin3, Plpbp, Pmm2, Pmp22, Pmvk, Pnpla2, Pnrc2, Pola2, Popdc2, Ppif, Ppp1cb, Prdx2, Prkag1, Prph, Psmd3, Psme1, Ptgfrn,
Ptgr2, Ptpn11, Rab11fip5, Rangrf, Rbp1, Rere, Rfc1, RGD1561117, RGD1564906, Rhot1, Rita1, Rnf10, Rnf114, Rpl6, Rpp14, Rps8, Rsad2, RT1-DMb, S100a4, Samm50, Scp2, Sdhd, Selenof, Septin2, Serbp1,
Sh3bgr, Slc25a4, Slc38a2, Sln, Smad5, Snrnp27, Snx5, Sorbs2, Spag9, Spop, St3gal6, Stat2, Stmn1, Swi5, Taf11, Tagln, Tfam, Tigar, Timm10, Tmcc2, Tmed2, Tmed7, Tmem147, Tmem14c, Tmem204,
Tmem41a, Tmem50b, Tmpo, Tpd52l1, Tpm2, Tppp3, Tsc22d4, Tsen34, Tspan3, Tuba1b, Tubb4b, Txn1, Ube2j2, Ube2v2, Ubl3, Uck1, Ucp1, Ucp2, Uhrf2, Uqcrc2, Uqcrh, Urod, Usp5, Vim, Vps51,
Vrk3, Vtn, Wdr12, Wdr83os, Wls, Xpo7, Ybx3, Zfand6, Zfp330, Zfp36l1, Zswim8
